Gene set: TRPM2 knockdown 96h HCC515
Species: Homo sapiens
Database: Enrichr library L1000 Kinase and GPCR Perturbations
Set type: genes differentially expressed after knockdown, knockout, mutation or overexpression of the named gene
Resource: https://clue.io/

Up-regulated or higher (300):
SUGP1, PSMD4, KRT19P2, RAB27A, EDA2R, ZNF507, BBS1, RCC1L, NOL12, TEX13A, ARHGEF17, RPL7A, RPL19, CCDC7, MAPK4, SH2B1, PLCG1, BDKRB2, RGS14, SUPT6H, MYCNOS, NFKBIB, ZNF639, LOC155060, HOXD12,
THPO, TAT, ENDOU, MICB, PTOV1, BCAT2, KIR2DL2, PURA, ZSCAN16, PCNX1, REST, AP2B1, KCNK1, DUX4L8, TRGV5, U2AF2, SH2D3C, KLHL12, B9D1, IQCK, SPAM1, SRGAP2, RPS13, IFT122, RPL9,
RHBDD3, RIT1, HS2ST1, CLDN4, RC3H2, PAK4, TNFSF15, PSPC1, OR1E1, RPL21, AKAP17A, RPL35A, H4C2, MTNR1B, E2F2, SLC49A3, SSX3, IGSF9B, ZNF778, CDK10, STXBP1, ZNF205-AS1, ANGPTL8, FECH, PRF1,
LOC339290, ZNF221, KCNS3, FDPS, DOK1, UNC5C, HOOK2, TRIM28, MRGBP, RPS6, PDIA2, CDC25C, AFF3, TUBGCP2, ACRV1, SLCO1A2, RPS3, MARCHF8, ABCB11, PNOC, PTK6, ST3GAL5, TTLL1, PDGFB, WDR5B,
PSMD9, ARSD, UBA52, RPS18, ZCCHC14, TEAD3, CPT1A, FLT3LG, AAMP, LILRP2, OR7E24, CMKLR2, STN1, LRIT1, NFKB2, RPL24, CDKL5, MECOM, SLC2A11, KRT33A, SLC1A5, FBXW10B, GFRA2, AKR7A3, BMP10,
EIF5B, RAB3D, SLC25A17, ZNRF4, TNFRSF14, IPCEF1, BEAN1, CYP2B7P, TCF20, UST, ARNT, KCNE2, RAB36, LUZP2, PHF3, ADRB2, TMEM267, CEP72, RASGRF1, ZBTB48, KLHL35, CDHR5, PARPBP, RARA, SPRR2B,
HSPBP1, H4C7, RPL3L, FPR2, RPL15, ULBP1, S1PR2, AMHR2, CYTH3, FGF21, SAT1, VPS41, GK2, RPL3, LINC01711, CDK5R2, KCND1, RPS20, HR44, RPL37, CRHR1, OSM, RPS29, MED16, EEF1A1,
SEMA6A, BTRC, RPS3A, SCYL3, RPLP1, ZNF335, ORC3, GRIN2B, CHRM3, NRF1, SLC5A4, POLG, CCT5, ADSL, COX7C, SP110, ENTPD3, VCX2, CLCN5, CSTPP1, RBM3, LOC100506571, RBM34, TH, H3C6,
TBX21, RPL30, FANCA, BAX, DVL2, TRAV8-3, ZNF33B, NELFE, BIN3-IT1, TRAPPC2L, RWDD2A, CSNK1D, ZNF343, SPTBN5, RPL41, MX2, SOCS3, RPS10, TRMT9B, RPL10L, TECTA, EVC, SYNGR3, NXPE3, ASB9,
NUDT9, BICDL1, HTRA2, DDX60, MALT1, KRT85, GP6, CXCL2, SEMA4F, ABCC3, SLC11A1, SHMT1, DLX6, RRAS2, NALF2, ADARB2, NCOA3, NXF2, CNNM3, RPL23A, IL6ST, BFSP1, BTN3A1, SLC35A2, ULK2,
CCHCR1, CRYAB, CRLF3, CASP2, SAA3P, INSM1, PCTP, KAT5, TAF6, CAMKK2, ZMYM3, TBC1D30, LARP7, KIF17, CYP19A1, DDX17, TRIP13, POU2F2, SCTR, MZT2A, SLC9A5, NEK11, PODNL1, NEK3, SNTG2,
UNC119, DHX34, WHR1, PYCR1, FKSG49, LAIR2, CYP2A7P1, ADAM2, SP140, PNLIPRP1, EDNRB, RPS4X, HUWE1, THOC7, ACTB, MRPL20, ANKMY1, PUS7L, SSTR5, PAX4, PCDHA2, RPS12, PARP3, FBXL8, POLR2A

Down-regulated or lower (300):
ACIN1 ACR ADAM20 ADCY1 ADM2 AKAP4 ALDH5A1 ANKLE2 ANO3 ARHGEF10L ART1 ASCL3 ASIP ATF5 ATP2B3 ATP6V0E1 ATP6V1H ATXN8OS AZGP1 BMP3 BMP8A BRD7P3 BSN BTC C13ORF41
C14ORF56 C2orf72 C3orf36 CACFD1 CALML3 CAMK2B CAMKV CAMSAP2 CARD9 CASC3 CCDC15 CCDC28B CCDC30 CCDC82 CCDC9 CCDC93 CD58 CDHR2 CDK12 CDK13 CDK5RAP1 CDX2 CEACAM21 CEND1 CEP57
CHD1L CHN2 CIITA CLASP2 CLCN1 CLCN6 CNGA1 CNPY4 COX6C CRYBA4 CSNK1G1 CTNS CWH43 CYP2W1 DGKE DIDO1 DIPK1A DISC1 DLG3 DNAJC22 DTWD1 E2F4 EEF2 EIF4G3 EMC3
EPCIP ERO1B ERP44 ETHE1 ETV3 EXPH5 EXTL1 FAM120C FAM153A FAM182B FAM186A FAN1 FOXA2 FOXE3 FOXL1 FOXM1 FZD7 GAL3ST4 GALR3 GBX1 GDF15 GIMAP6 GIP GJB3 GJD2
GLG1 GNL3LP1 GOLGA4 GPR3 GRAMD2B GUCA2A HAND2 HAO2 HBEGF HERC3 HIF1AN HMGCS2 HNF4G HNRNPA2B1 HOXC8 HTR1A HTR4 HTR5A HUS1 IDH1 IGHA1 IGHMBP2 IGKV1D-8 IL37 INSIG2
INSR IRF2 IRGC ITGB4 KCNAB3 KCNN2 KCNN3 KCNQ4 KDM1A KIAA0408 KIFAP3 KLF17P1 KLHL23 KLHL3 KLK15 KRT23 KRT81 KRT9 LAIR1 LCP2 LDB3 LDHAL6B LGALS4 LHB LILRA4
LIM2 LINC01565 LMX1B LOC100129361 LOC100131298 LOC157562 LOC441601 LOC646934 LOC730101 LOC79015 LTC4S LYPLA2 LYPLA2P1 MACF1 MAP6D1 MARK3 MAST1 MED8 MEP1A METAP2 METTL8 MMP25 MMP3 MPL MPP2
MT1F MTMR8 MTUS2 MYH6 MYL5 NDUFA9 NECTIN1 NECTIN3 NEUROG1 NME8 NOP2 NPY6RP NR1H3 NT5E NUBPL NUP107 NUP160 NYX OLFML2B OR7E156P OTUD7B PACRG PCDH1 PCDHA5 PCLO
PDE1B PDLIM4 PFKFB2 PHF2 PHKG1 PIGN PPP1R12B PPP2R5A PPP2R5B PPP3R1 PPP4R2 PRRG2 PSMC5 PSMD12 PSMD6 PTGS1 PTPN22 RAB3GAP2 RAD9A RAX RBM22 RBPJ REEP2 RFC1 RIC8B
RIF1 RMDN3 RNF186 RORC RRP12 RSBN1 S100A8 SACM1L SAMD4B SCAMP5 SCAPER SCARB2 SCG2 SCN2B SEC14L2 SEMA4G SEMA7A SEPTIN4 SH3TC2 SHH SIRPB1 SIRT4 SKP2 SLC14A2 SLC16A1
SLC16A7 SLC2A1 SLC67A1-AS SLC67A2 SLC6A16 SLC6A4 SMAD4 SMCP SNAPC2 SNPH SNX5 ST14 ST8SIA5 STRAP SYNGR1 TBC1D29P TBKBP1 TBX10 TEP1 TET3 TFCP2L1 TFF2 THSD7A TMEM151B TNFRSF21
TOMM70 TOPBP1 TOR1B TP53BP2 TPSD1 TRANK1 TRMT61B TSC22D2 TUBA8 UBE3B UBQLN3 UCP3 UGT2A3 UROD USP2 UTF1 VEZT VGF VPS13A VSX1 WNT8B ZBTB7B ZFP36L2 ZFTA ZMYM6
